Organism: Homo sapiens
Source: Enrichr library LINCS L1000 Chem Pert
Set type: genes differentially expressed after treatment with a drug or compound
Resource: https://clue.io/

Up-regulated or higher (17):
- AASS (aminoadipate-semialdehyde synthase)
- BBLN (bublin coiled coil protein)
- CXCL11 (C-X-C motif chemokine ligand 11)
- DTX2 (deltex E3 ubiquitin ligase 2)
- GMFB (glia maturation factor beta)
- HFE (homeostatic iron regulator)
- IFNW1 (interferon omega 1)
- IL16 (interleukin 16)
- ITGB3BP (integrin subunit beta 3 binding protein)
- L1CAM (L1 cell adhesion molecule)
- NEU2 (neuraminidase 2)
- NTRK2 (neurotrophic receptor tyrosine kinase 2)
- PIP4K2A (phosphatidylinositol-5-phosphate 4-kinase type 2 alpha)
- PRPF4 (pre-mRNA splicing tri-snRNP complex factor PRPF4)
- PTPRC (protein tyrosine phosphatase receptor type C)
- PVR (PVR cell adhesion molecule)
- TBC1D1 (TBC1 domain family member 1)

Down-regulated or lower (12):
ADAMTS2 AGL ASMT CIB2 CLIC4 CREBBP DDX19A GAL GAR1 GPR161 HESX1 TNFRSF21

Gene set: CPC015 MCF7 6H-chlormadinone acetate-10.0
